Set: CPC020 MCF7 24H-dibenzyline-10.0
Species: Homo sapiens
Database: Enrichr library LINCS L1000 Chem Pert
Set type: genes differentially expressed after treatment with a drug or compound
Resource: https://clue.io/

Up-regulated or higher (7):
CNOT8, HEMK1, IFI44L, NOTCH1, PPFIBP2, PTMA, TMCO1

Down-regulated or lower (5):
- DNAJC9 (DnaJ heat shock protein family (Hsp40) member C9)
- CLTA (clathrin light chain A)
- PSMB10 (proteasome 20S subunit beta 10)
- CDHR1 (cadherin related family member 1)
- CDK2 (cyclin dependent kinase 2)
